# Asynchronous Combinatorial Bcl11B Commitment GSE76606 3

Organism: Mus musculus
Source: Enrichr library RNAseq Automatic GEO Signatures Mouse
Set type: genes differentially expressed between conditions of a GEO RNA-seq study

Up-regulated or higher (250):
4930523C07Rik, Ablim1, Abr, Abtb2, Adamts9, Adcy6, Adgrd1, Adgre5, Agpat4, Ahcyl2, Aldh3b1, Ankrd45, Ano6, Armc7, Arpp21, Art4, Atp1b1, B4galt1, Bcl11b, Blk, Bpifb4, Btg2, C1qtnf1, Camk2d, Card6,
Castor2, Cd1d2, Cd247, Cd27, Cd3d, Cd3e, Cd3g, Cd53, Cd82, Cd99l2, Cdc25b, Cep164, Cerk, Chd3, Chka, Clcn3, Col15a1, Coxfa4l3, Crim1, Csad, Ctla4, Cyp2j6, Cyth1, D630039A03Rik, Dapk1,
Dennd2d, Desi1, Dgke, Dnai4, Dntt, Dock9, Drc1, Drc12, Dtx1, Dtx3l, Dynlt5, Dyrk4, E2f2, Emp1, Enc1, Endou, Enpp5, Epcam, Epha2, Ets1, Ets2, Evl, Fam167a, Fhip1b, Frmd6,
Galc, Galnt12, Galnt3, Gbp10, Gbp11, Gbp2, Gbp4, Gbp6, Gbp8, Gbp9, Gfra1, Gm10644, Gm11353, Gm13167, Gm13394, Gm14416, Gm45062, Gm8226, Gprin3, Gpsm2, Grhl2, H2-Aa, H2-Eb1, Hacl2, Herc3,
Hid1, Hmgcs2, Hsd11b1, Dap, Ifi204, Ifi208, Ifi211, Ifngr1, Ifngr2, Ift80, Il21r, Itk, Izumo1r, Kcnab3, Klc3, Klf3, Kremen1, Lat, Lbh, Lca5, Lef1, Lipa, Lipg, Llgl2, Lmo7,
Lrch1, Lrrn4, Ly6c1, Lzts1, Maged1, Man1a, Mgat4a, Mllt3, Morc1, Mpzl2, Ms4a4b, Ms4a6b, Mst1r, Psap, Myof, Nav1, Ndrg1, Ndrg2, Ndufab1-ps, Neil1, Notch1, Notch3, Npas2, Cnp, Nrg2,
Nsg2, Nwd1, Oasl2, Id3, Or6b13, P2rx7, Pcmtd1, Pcnx1, Pdcd4, Pdlim4, Pdzd2, Phc1, Phc3, Pik3ip1, Pik3r5, Plcg1, Plcl1, Pld4, Plin3, Pmepa1, Ppm1h, Ppp3ca, Ppt1, Mbp, Prkcq,
Prkd2, Prnp, Prrt1, Ptprf, Ptprg, Rab11fip4, Rag1, Rag2, Ramp3, Rapgef3, Rasgrp1, Rcbtb1, Rgcc, Rragd, Rtp4, Rxfp1, Sall2, Scart1, Scart2, Sgk1, Sh2d1a, Sh2d2a, Sh3bp5, She, Sidt1,
Skap1, Slamf6, Slc11a2, Slc23a4, Slc35b4, Slc37a3, Slc66a3, Slc9a2, Smarca2, Socs2, Sox13, Sox21, Spata6, Srpk2, St14, St6galnac5, St8sia1, Stambpl1, Stc2, Stk10, Tcf19, Tecpr1, Tgfbr3, Tgtp1, Thbs1,
Thrb, Tln2, Tmem151b, Tmprss4, Tmtc2, Tnfaip3, Tnfrsf8, Traf3ip2, Traf4, Trat1, Trdc, Trp53i11, Trp53inp1, Tspan13, Tspan2, Ttll9, Wdr35, Wfs1, Wscd1, Xrcc6, Xylt1, Ypel2, Zbp1, Zfp658, Zhx2

Down-regulated or lower (250):
Gusb, Rab31, Mlkl, Dok3, Vamp8, Ptger3, Cox4i2, Sema3c, Gzmb, Marchf8, Cd160, S1pr3, Zfp518b, Cd72, Syn3, Scin, Tm6sf1, Deptor, Fam3c, Parl, Slc25a13, Gm19680, Cst7, Sord, Gm14308,
Nrarp, Rps6ka5, Aimp2, Mef2c, Mtfp1, Trpm2, Fabp5, Tdrd7, 2900026A02Rik, Upp1, Tma16, Angpt1, St3gal2, Rbm17, Slc25a32, P2rx1, Defb42, Aqp9, Gk, Creg1, Itga2b, Nop2, Hk3, Asb1, Rbpj-ps3,
Rrp15, Hdac5, Olfm1, Rab37, Ctsg, Zfp2, Ncf2, Polm, Papss2, Skap2, Las1l, Pde4a, Man1c1, Golm1, Spi1, Cpeb2, Cd9, Flt1, Pde2a, Pla2g4a, Adap1, Polr3g, Ctbp2, Hbb-bt, Pdss1,
Pgm2l1, BC005561, Fktn, Gm42957, Pus7, Atp1a3, Gcnt1, Gm4540, Gng10, Rffl, Lyn, Ffar2, Cdc42ep4, Ufsp2, Hnf4a, Perp, Ninj1, Cd44, Col9a3, Plek, Rpf2, Cd180, Mybpc3, Cd244a, Tbxas1,
Fam185a, Prodh, Pla2g15, Alox5, Trim66, Casq2, Trim58, Slc17a8, Ywhag, Ptpn6, Irf6, Ccdc180, Tifa, Clec4e, Mctp1, Nmd3, Lag3, Btk, I830077J02Rik, Fgf3, Mical2, Ctnnal1, Agbl1, Tspan32, Mcrip2,
Gpr141, Ltbr, Neurl3, Itgax, Bid, Idi1-ps1, Tmem119, Cd63, Mt1, Arhgap6, Tuba8, Zeb2, Cmpk2, Tnni2, Sh2d1b1, Spire1, Aoah, Rasgrp4, Nuak2, Pglyrp1, Tmed1, Pik3ap1, Gna15, Il15ra, Ubac2,
Eif3j1, Slc39a4, Fcer1g, Aqp1, Gm2606, Kit, Itgb5, Myo7a, Gm6807, Mdga1, Eif1a, Ehbp1, Fyb2, Eeig2, Acadvl, G430095P16Rik, Slc19a1, Trim13, Naaa, Cpne7, P2ry14, Lmo2, Pik3r2, Itih5, BC035044,
Rab11fip5, Tspan4, Gm14176, Zbtb7b, Hspa12b, Wdr4, Sccpdh, Colgalt1, Ero1a, Gfod1, Irf5, Ap3m1-ps, Kcnk12, Calhm2, Adam15, Wdr75, Erp29, Ncf1, Ino80d, Hemgn, Ttyh2, Srm, Rap1gap2, Per2, Tgm2,
Bend4, Samhd1, Rps23-ps2, Ak2, Tyrobp, S100a1, Clu, Pdia5, Klhdc2, Ifrd2, Pus7l, Gm15560, Lst1, Ydjc, Bcl11a, Ehbp1l1, Tal1, Cdh17, Mfsd2a, Pik3cb, Ugcg, Pygl, Sash1, Mcpt8, Nfam1,
Bex6, Gcsh, Zfp568, P2ry2, Rnh1, Gatm, Aatk, Paqr8, Csgalnact2, Rnf149, Tpm1, Snrpd3, Spns2, Gfi1b, Riox2, Chlsn, Arhgef10l, Mpo, Dock7, RP23-417L14.6, Kcne3, Chn2, Usp14, Gnl3, Eci1

Study: GSE76606
